Organism: Homo sapiens
Source: Enrichr library L1000 Kinase and GPCR Perturbations
Set type: genes differentially expressed after knockdown, knockout, mutation or overexpression of the named gene
Resource: https://clue.io/

Up-regulated or higher (300):
ACRV1, ADAM22, ADAMTS8, AGO4, ALK, AMOT, ANKRD26, API5, ARB2A, ARHGAP26, ARHGEF10, ARHGEF38, ARSF, ATG2B, ATP1B2, ATP7A, ATXN3, B3GALT1, BAZ1B, BBS10, BBS9, BPNT2, BRWD1, BTRC, C1orf115,
C3orf18, C3orf36, C5AR2, CABP1, CC2D1A, CCDC121, CCDC30, CCKAR, CDC42BPB, CDK20, CDK5R1, CEP162, CFAP410, CFAP70, CHD2, CHD5, CHGB, CHST10, CIB2, CLCN6, CNOT4, CNTN2, COMMD9, CPLANE2, CRYBB2P1,
CTNNA2, CYP2A7P1, CYP2R1, CYP7B1, CYRIA, DCHS2, DCLRE1B, DDB1, DIAPH2, DMPK, DNAAF11, DNAH7, DNAJB14, DNAJC28, DNPEP, EDA, EEF1A1, EFHC2, EIF4E2, ENOX2, EPB41L4A-DT, EPM2A, ETAA1, ETFB, ETV7,
EXOC6B, EYA3, FAM182B, FAM186A, FAM20B, FBXO22, FOCAD, FPGT, FRS3, FTO, GABRA4, GAL3ST4, GDAP2, GET1, GNAO1, GNG3, GPATCH2, GPATCH2L, GPR137, GPR37L1, GPRIN2, GRM2, GRM5, GSTCD, GUCY2D,
H2BC11, H6PD, HCCS, HCFC1, HCN4, HDGFL3, HECW1, HERC6, HMHB1, HOXD9, HRH2, HS3ST3B1, HSPA12A, IDUA, IFFO1, IFNA10, IFNA21, IFT122, IL1RAPL2, IL21, IL25, IL3, INSL6, INTS9, KALRN,
KCNJ13, KCNV1, KIF17, KLF12, KLHDC10, KLHL18, KLHL28, LARGE1, LCOR, LINC03124, LOC284244, LOC441601, LRAT, LRRC40, MAPK11, MAPK8, MC3R, MCM3AP, MFAP2, MFAP3L, MSL3, MTHFSD, MYCNOS, MYO10, N4BP2L2-IT2,
NCAM2, NCOA2, NCR1, NCR2, NDUFS3, NEK1, NENF, NPC1, NPHP4, NR2C2, OR1E1, OR6A2, OR7E24, OVOL2, PACRG, PARP11, PCDHB1, PCSK7, PDE1C, PFKL, PGAP2, PHEX, PI4KB, PIK3R4, PKNOX2,
PLEKHM2, POFUT2, POM121L9P, POU4F2, PPIA, PPP2R2B, PRKCE, PRO2012, PRPH2, PSG7, PTPRJ, QKI, QTMAN, RAB28, RAB6B, RAD51B, RB1, RBFA, RFX3, RHD, RIMS3, RNASEL, RNF122, RNF5, RPL19,
RPL23A, RPL27A, RPL30, RPL32, RPL38, RPL41, RPL7A, RPL9, RPS10, RPS13, RPS18, RPS23, RPS4X, RPSA, RRH, RTF1, SCAPER, SCN10A, SCYL2, SDC3, SEC22A, SETD4, SGCD, SHANK2, SIK2,
SLC12A3, SLC25A14, SLC25A30, SLC39A9, SLITRK3, SNIP1, SP110, SP2, SPTBN5, SRPK2, STAM2, STXBP5L, SUPT7L, TBKBP1, TCL6, TEX41, TGS1, THOC1, TIAM1, TIAM2, TIMM8A, TLN2, TMEM39A, TNKS, TNNI3K,
TPT1, TRAPPC10, TRGV5, TRIM10, TRIP11, TRPC4, TRPV5, TTC21B, TTI2, TTLL5, TUBB7P, UCP1, URB1, USB1, VPS39, VPS45, WASF3, WDR44, WDTC1, WIPI2, WRN, XIAP, YIPF1, YTHDC2, YY2,
ZBTB14, ZBTB22, ZBTB3, ZBTB35, ZCWPW1, ZNF10, ZNF205-AS1, ZNF208, ZNF224, ZNF235, ZNF287, ZNF318, ZNF345, ZNF446, ZNF460, ZNF484, ZNF493, ZNF528, ZNF536, ZNF550, ZNF571, ZNF75D, ZNF79, ZNF835, ZW10

Down-regulated or lower (300):
ABCF2, ACOXL, ACP1, ACTR2, ADCY8, ADRA1A, AKAP8, AMELY, ANXA2P3, ANXA7, ARIH2, ARL4D, ARMC7, ARR3, ASAP3, ASMT, ATP2B3, ATP6V0A2, AVPR1A, AVPR2, BAZ2A, BICDL1, BLVRA, BMP8A, BMP8B,
BORCS8, BPESC1, BRD7P3, C22orf31, CABP2, CACNA1I, CARD14, CCAR2, CCDC134, CCDC144A, CCDC40, CCDC82, CCIN, CCL27, CCNL1, CCRL2, CCT4, CDK5R2, CDX4, CEACAM3, CEMP1, CEP97, CFAP74, CHRD, CHRNA4,
CLOCK, CNGB3, CPED1, CPLX2, CRACDL, CRHR1, CRYBA4, CRYBB2, CT62, CTAGE11P, CTRL, DCAKD, DDX19A, DDX28, DHX34, DIAPH1, DISC1, DKFZP434A062, DMAC2L, DNAJB12, DRD4, DTNB, DTX3, DYM, EFNA2,
EIF2S2, ELAC1, ELOA2, EMX1, ENTPD2, ESPN, ETV3, EXD3, FAM120A, FAM224A, FCN2, FGF3, FKRP, FLJ13224, FN1, FOXE3, FOXL1, GALR1, GAPDH, GDF15, GIPR, GJA5, GJA9, GLRA1, GNAS,
GNAT1, GNB1L, GNL3LP1, GP5, GP6, GPATCH4, GRM1, GUCA1B, H4C13, HCRTR1, HKDC1, HNF1A, HNRNPA3, HNRNPA3P1, HNRNPC, HOXA6, HTR1D, HTR6, ID2B, IFNA6, IGH, IKZF4, INO80D, INVS, IPPK,
IVD, JADE2, KAT6A, KCNA10, KCNA3, KCNC2, KCNC4, KCNH4, KCNH6, KCNK7, KEL, KIF25-AS1, KLK15, KMT2A, KMT2D, KRT19P2, KRT35, KRT37, KRTAP5-9, LCAT, LDLR, LFNG, LGALS1, LOC220077, LOC57399,
LRRC14, LRRC3, LRRC37A4P, LRRC8E, LRRN2, MAFK, MAGEC3, MAP6D1, MBL1P, MED25, MGC13053, MLL4, MLLT10, MMRN2, MOCS3, MPIG6B, MPL, MRM1, MRPS18A, MSI1, MTHFR, MTNAP1, MTNR1B, MYH15, NAA80,
NABP2, NAGLU, NECTIN1, NEUROD4, NIN, NKAIN1, NLE1, NPAS2, NRDC, NUDT7, OPRM1, OR10C1, OR10H1, OR10H2, OR7E19P, OSGIN1, OTOR, OXA1L, OXCT2, PA2G4, PAX5, PCBP3, PCDHA10, PCYT1B, PDE11A,
PDE6A, PDGFB, PDPR, PDX1, PHAF1, PIN1P1, PITX3, PKP3, PLD1, PPY2P, PRRG2, PRSS22, PSMA7, PYGO1, RAI1, RBMS2, RIN1, RIN3, RNF216, ROS1, RPA2, RPL35A, RPLP0, RPLP1, RPS6,
RRP1B, RS1, RTEL1, RUNX2, S100A5, S100G, S1PR2, SACK1E, SAMD4A, SCARB1, SCIN, SDK2, SERPINA10, SGF29, SHH, SLC12A6, SLC16A8, SLC25A42, SLC35H1, SLC49A3, SLC8B1, SMAD9, SNED1, SNTB2, SPATA31C2,
SPR, SQSTM1, SRC, SSTR1, SSTR5, ST3GAL2, ST8SIA3, STK11, STMN3, SURF2, SYNJ2, SYT5, TACR1, TARBP2, TBC1D29P, TBX6, TEC, TEX28, TFAP4, THNSL1, THRA, TLX2, TMCO1, TMEM238L, TMLHE,
TNXB, TONSL, TP53AIP1, TPSG1, TRMO, TRPV4, TSR1, TXNRD2, UBASH3A, UBOX5, UCP3, UNC93A, VAC14, VIPR2, VN1R1, WAPL, WDR55, WFDC8, WNT3, YIF1B, ZC3H7B, ZNF197, ZNF276, ZNF613, ZNF771

Gene list: CSNK2A2 knockdown 96h HEPG2
